Set: CRCGN008_HEPG2_24H:M14
Species: Homo sapiens
Database: Harmonizome dataset Carcinogenome Chemical Perturbation Carcinogenicity Signatures
Description: 2-(chloromethyl)pyridine.hcl 19.7 um perturbation at 24 h in HEPG2 (Carcinogenome)
Set type: small molecule perturbation
Association: gene-small molecule perturbation associations by differential expression of gene following small molecule perturbation
Measurement: gene expression by L1000 assay

Increased expression (62):
PRKCH CIAO3 NMU INPP4B RPP38 KCNK1 CXCR4 CLPX SATB1 PFKL CHN1 CGRRF1 RAB11FIP2 ABHD6 RRS1 TIAM1 TMEM186 PMM2 SSBP2 CCNF DCUN1D4 PHKA1 TBP PGP ALDH3B2
NENF GPR137B MFGE8 NSDHL PPP4C PSMB10 ZNF32 ARID4B THOC6 MGRN1 DNAJC15 PRPF18 PLEKHM2 VOPP1 GATD3 TASOR2 ALG11 KBTBD11 GRB14 CRYAB ZNF668 FCN2 CXCR2 GRHPR SYNPO2L
TOMM22 DIP2C PVALB SSR3 ARID4A FRMD4A TRPM2 CDK19 RBM10 THOC1 MVD CD40

Decreased expression (40):
- IARS2 (isoleucyl-tRNA synthetase 2, mitochondrial)
- CCNB2 (cyclin B2)
- CASP7 (caspase 7)
- CCDC86 (coiled-coil domain containing 86)
- OXA1L (OXA1L mitochondrial inner membrane insertase)
- TSEN2 (tRNA splicing endonuclease subunit 2)
- DNM1L (dynamin 1L)
- ADI1 (acireductone dioxygenase 1)
- HSD17B11 (hydroxysteroid 17-beta dehydrogenase 11)
- FBXO7 (F-box protein 7)
- RFC2 (replication factor C subunit 2)
- TXNRD1 (thioredoxin reductase 1)
- ERC2 (ELKS/RAB6-interacting/CAST family member 2)
- CCNB1 (cyclin B1)
- NR2F6 (nuclear receptor subfamily 2 group F member 6)
- CD320 (CD320 molecule)
- CDC25B (cell division cycle 25B)
- YRDC (yrdC N6-threonylcarbamoyltransferase domain containing)
- PDCD6IP (programmed cell death 6 interacting protein)
- TRIM24 (tripartite motif containing 24)
- COCH (cochlin)
- LRPAP1 (LDL receptor related protein associated protein 1)
- GLOD4 (glyoxalase domain containing 4)
- TAF9 (TATA-box binding protein associated factor 9)
- NRIP1 (nuclear receptor interacting protein 1)
- SPATA6 (spermatogenesis associated 6)
- ENTPD3 (ectonucleoside triphosphate diphosphohydrolase 3)
- NHEJ1 (non-homologous end joining factor 1)
- DCK (deoxycytidine kinase)
- EYA1 (EYA transcriptional coactivator and phosphatase 1)
- SYNGR3 (synaptogyrin 3)
- IDH1 (isocitrate dehydrogenase (NADP(+)) 1)
- PGAP4 (post-GPI attachment to proteins GalNAc transferase 4)
- DDB1 (damage specific DNA binding protein 1)
- DMTN (dematin actin binding protein)
- DERA (deoxyribose-phosphate aldolase)
- ODF1 (outer dense fiber of sperm tails 1)
- GATC (glutamyl-tRNA amidotransferase subunit C)
- SPTSSA (serine palmitoyltransferase small subunit A)
- PTGER2 (prostaglandin E receptor 2)
